CEP192
Homo sapiens, Harmonizome dataset CM4AI KOLF21J CRISPRi Gene Perturbation Atlas

centrosomal protein 192kDa.  (NCBI Entrez Gene Database, 55125)

Set type: gene perturbation
Association: gene-gene perturbation associations by differential expression of gene A following perturbation of gene B
Measurement: gene expression by RNA-seq

Increased expression (272):
SRL, BTLA, PKD1L1, SPESP1, ADTRP, SGPP2, CXorf65, TMEM100, SHC2, AADACL3, DSG3, CACNA1I, LILRB3, PGAM2, JUNB, SCN2A, GPR75, ABCC3, TNFRSF13B, TXLNB, DNAJC5G, ASB15, CARD18, SLC5A9, SLC5A2,
ZSCAN5B, SLC26A8, PI15, SCNN1G, CC2D2B, MUC20, MMP28, SLC37A2, CYP26A1, TRPC5OS, CAPS, MYO1A, SPX, STK31, OR56A5, UPP2, OR6J1, LRRC63, SYCE3, CRIP2, GPR21, PECAM1, KCNRG, SERF1A, POSTN,
TRPV3, ARSI, GSG1, C9orf152, KCNIP2, CUBN, TTLL2, NPB, PLVAP, SPMAP2L, NECTIN4, ERVW-1, RAG1, MCHR1, ALX1, ALX3, TRPC7, PLN, RHCG, PDC, APOBEC3G, TMPRSS7, MYORG, PHETA1, RTL9,
SPMIP2, TMSB15C, H2BC26, PPDPFL, TPRX2, TAFA1, CATSPERZ, DUSP29, CFAP141, FLACC1, CPLANE2, CABCOCO1, TMPRSS4, ACSL5, TMEM235, PTP4A1, FCER2, AXDND1, TRIM67, CAPN11, SCRG1, DDX43, SPMIP4, FPR1, CES3,
ARHGDIG, NPNT, BBS12, CFAP45, NBPF10, UGT2B4, ABHD14B, VSIG8, F5, MROH5, CDKL4, LRRN4CL, OPN5, GMPR, C1QL2, CCK, WEE2, IL17REL, F11, SLC47A2, NIPAL4, CD52, SNAPC1, C2CD4C, CCDC184,
MUC17, SERPINA5, VWA3B, CHI3L2, NRK, CDHR2, ZNF784, ITGBL1, GFI1B, IGFBP3, BCL6B, OR56A1, CERS3, HCRT, AQP3, CXCR5, S100Z, CRTAC1, COL17A1, ZCCHC18, SLC31A2, MYADML2, MSMP, INSL3, TYR,
HLA-G, C11orf42, CASQ1, GBX2, C10orf105, SLC17A1, FCER1G, MOBP, CDH22, CD28, TTC16, TEX11, KLK6, MSR1, SERPINI2, PRR35, VSTM1, ANKRD53, PRPH2, VAV1, PRSS37, CRTAM, EBF3, POTEI, TGM4,
FRMPD1, TEX38, ZNF296, RTN4RL1, C4orf33, CLCA2, POTEF, PADI1, KCTD4, ACADL, APOA5, CLEC2A, C2CD2L, GGN, IL32, KCNK15, IFITM10, FADS6, NTSR1, HSF5, APOF, LPA, PRSS53, PRR15L, ECE2,
IFIH1, ACKR3, TFR2, ANGPTL2, PTRH1, CTCFL, RFFL, CAB39, ZFP91, WDR3, TUT7, SLC25A24, ZNF469, ALDH5A1, GALNTL6, SLC25A20, DHRS13, CADM3, KBTBD3, G6PD, POLD3, CNOT8, FRMD6, CIART, HSD3B7,
HIPK1, MRAS, SBK1, VWDE, TGFB3, GTF2A1L, HSPE1, MRPS17, ZNF614, FOXO3B, TFPI2, FBXO5, TLR2, YJU2B, PRKCG, MAP3K6, OTUD6B, SDC3, TMEFF1, ENO2, ECI1, ATF6, NRP1, CYFIP2, CUL4A,
TRIM22, STK39, NDUFAF8, KDR, USP24, TEFM, PTEN, CHD2, MX2, FBF1, ZNF106, ADCY5, MATR3, PPP6R3, SUGP2, LZTS1, PLBD2, SARS2, ZNF776, ALPK3, LHFPL5, AZIN1

Decreased expression (126):
DNAAF3 CACNA2D2 TP73 GREB1L STKLD1 MCF2 MEP1B DUSP28 ELAVL3 RAD21L1 RAB40A PPP2R5B PM20D1 DNAJB7 LYNX1 BMP8B UTP15 HYAL3 NCF2 RUMY1 ELMO3 CD37 PLXDC1 PPARGC1A ALOX15
CDX4 PYDC1 SLC22A1 OR10AG1 ABCB1 TMEM238L UNC80 RBM24 GPSM3 NEURL2 DPP7 CLDN18 ABITRAM ZNF599 RGS20 GRK7 C4orf51 PRAF2 LYSMD1 PYY ZNF57 NLRP14 SPDYE16 SLC10A1 ENTPD6
SLC66A2 TIGD5 FGFR3 AP4M1 CCDC125 PIGW CLK3 MAF1 SH3BGR ZNF699 RELT CDIPT DDX17 XKR5 IFI27L1 STX4 IPMK SRI ZNF18 SYNJ1 ATP5F1C NOM1 PPP1R13B MDFI TSC22D1
HTRA3 MYO15B ZC3H13 PIGO RPRM CCDC172 NANOGP8 APOBEC3C MICB RECQL4 SEC24B PDRG1 MAP3K9 DISP3 GPS2 RNF34 ZNF696 AARD SLFNL1 CKS2 ITGAV RIN3 PIGQ MAP4K1 FDXACB1
SLC29A4 RPAIN PARVA GSTK1 EFS DNAL1 POLR2H SUMO1 RBP1 EFCAB6 CFAP69 HPCAL1 SHISAL2B HS3ST3B1 C8orf88 TTC3 XPOT IGFBPL1 MTMR8 ABHD2 WDR90 PDCD10 TLK1 MLH3 SLFN5
NDUFA5
